Organism: Homo sapiens
Source: Enrichr library LINCS L1000 Chem Pert
Set type: genes differentially expressed after treatment with a drug or compound
Resource: https://clue.io/

Up-regulated or higher (188):
ABCA5, ACKR4, ACRV1, ADCYAP1, ADD3, ADH5, AHCYL2, AKR1C3, ALAD, ALAS1, ALDOB, ALMS1, AMDHD2, AMT, AMZ2, ANKRA2, ANXA2, AP1G2, APIP, APLNR, APMAP, APOE, ARF3, ARHGAP28, ARHGAP33,
ARHGAP35, ARID1A, ARL4C, ARPP19, ASIC2, ATAD2, ATP6V0A2, ATP6V0E1, ATP6V1D, ATXN2L, AURKA, BABAM2, BAP1, BBIP1, BBS1, BEST2, BFSP2, BHMT2, BMP15, BNC2, BZW1, C10orf95, C11orf71, C1orf35, C1QA,
C1QB, C6orf120, C6orf62, C9orf40, CA12, CA4, CA5BP1, CACNA1D, CACNG5, CALCRL, CALM3, CALU, CAMK2B, CBFA2T2, CCDC144A, CCDC59, CCL18, CCNA1, CCNA2, CCND2, CCR3, CCR9, CCT8, CD44, CDC14B,
CDKN1C, CDKN2A, CELSR3, CEP170, CEP350, CEP97, CFH, CHIT1, COL18A1, COL1A1, COQ8A, CPNE6, CRISP1, CTBP1, DCLK1, DCTN5, DDX52, DHRS12, DHX38, DICER1, DKC1, DLGAP4, DMTN, DNAH3, DNASE1L3,
DPM2, DR1, DRD1, DSG2, DYNC1LI1, EDA, EDDM3B, EDEM3, EIF2D, EN1, ENPP1, EPB41L1, EPHA3, EXOG, FAM174C, FBL, FBXO9, FIS1, FKBP6, GADD45A, GFAP, GHR, GLP2R, GNAI3, GNAQ,
GOLGA1, GP9, GRTP1, GTF2E2, H2AX, HCG4B, HLA-DRA, HSPH1, IKBKB, IKBKE, JMJD7, KEAP1, KIAA0753, KIF15, KIF17, KIR3DL1, LAMA3, LAP3, LYN, MELK, MFF, MTERF3, MTF2, NFIB, NFKBIA,
NOTCH1, NPM1, NPY, NRG1, OPCML, OPRL1, P4HTM, PAGR1, PATJ, PLS1, PPIL2, PRCP, PRKCQ, PTPRC, PTPRF, RAB3GAP2, RASA1, RASL12, RBM48, RMC1, RPS6KA1, RUFY3, SLC25A5, SLC2A6, SLC35F6,
SLC37A4, SPAG7, STK10, TAF7L, TCP10L3, TEDC2, TERF2IP, TEX41, TLL2, TMEM230, TMEM97, WASHC3, ZNF586

Down-regulated or lower (128):
AASDHPPT, ABI2, ACSBG1, ACSL5, ACTR2, ACTR5, ADGRE3, ADSL, AGER, AGK, AKT1, ARID4B, ARL3, ASGR1, ASPN, ATP2C1, ATRX, AUH, AURKA, BAZ2A, BBIP1, BRD3OS, CADM4, CASP3, CCHCR1,
CCL17, CCNH, CD84, CDKN2D, CDV3, CHD3, CNDP2, CR2, CROCC, CSPG5, CTNND1, CYP1A1, CYP2A7P1, DAXX, DBP, DCAF11, DFFA, DKK4, DMAC2L, DSP, EFCAB14, EID1, EIF3G, EIF4G1, ELK4,
EMILIN2, EPHB1, EVA1B, FERMT2, FZD1, GAPDH, GBX1, GLRX, GPR137, GPR161, GPR65, HILPDA, HLA-DMA, HNRNPH2, HNRNPH3, HUS1, IFNA14, IGFALS, IL16, INF2, ING1, KARS1, KCNJ13, KCNJ14, KLF9,
KNG1, KRT4, LINC01565, METRN, MMP2, MOG, MRPL20, MTCL1, MYL9, MYO1F, NOSIP, NPR2, NUP133, NUP210, NUP214, NUS1P3, OPLAH, OXA1L, OXCT1, P2RY13, P3H2, PAFAH1B1, PDE4DIP, PHC1, PIGK,
PKLR, PLSCR2, PLSCR4, PLXNA1, PPIA, RBM48, RECK, REEP5, RFX5, RPL18, SHB, SLC29A1, SLC3A2, SMNDC1, SOX11, SPTAN1, SSTR3, STC1, SYNRG, TEAD3, TMCO1, TRAPPC6A, TRMT5, TUBB6, UBE2L6,
UBE3C, VPS72, YRDC

Gene set: CPC004 VCAP 6H-trichostatin a-10.0
